CPC006 NCIH2073 6H-bx-795-10.0
Homo sapiens, Enrichr library LINCS L1000 Chem Pert

Set type: genes differentially expressed after treatment with a drug or compound
Resource: https://clue.io/

Up-regulated or higher (91):
ABCA5 ABCA6 ABHD6 ACAA2 ACTL6B ADAM23 ADCYAP1 AGO2 AHNAK AIMP2 AKR1C3 ALDH18A1 AOC3 AOX1 AQP1 ARID5B ASB4 ATP2C1 ATP5F1D ATP6AP2 ATXN10 BAX BCKDK BCL10 BNC2
C6orf62 CA4 CACNG4 CACNG5 CAPG CARMIL1 CASKIN2 CASP10 CCL19 CDC45 CDHR1 CERS4 CFH CLDN18 CLDN7 CLN3 CNGB1 COPZ2 DAG1 DCTD DERA DNAJC22 DOP1A DPM2 DTNA
EHD1 EIF1AX EMC7 EMG1 ENDOU EP300 EPB41L3 ERLIN1 G6PC2 GBX2 GNL3L GPATCH8 GRID2 GTF2H2B HAVCR1 HDAC6 HEBP1 HLF HLTF HNF4A HTR5A IDUA IFT122 ITGA2B KIF5B
LHCGR LYN MARCKS MLN MYLK NOS3 NUDT7 PHAF1 PHKB PTK2B RNH1 SLC25A46 SPAG7 SYK TATDN2 TRIM13

Down-regulated or lower (65):
NRIP2 KCNK15 TBC1D30 MELK CORO1A BTN3A1 IFT74 CCDC81 NRIP3 MSX1 CNPY2 G3BP2 KRAS CRIPT ERLIN1 CD7 ASGR2 PCLAF IGFBP1 AKAP13 IL16 DEK ATP8B2 KIAA0319L AURKA
GUCY1A2 GNAT1 ANAPC5 KLHL26 ADSS2 OXCT1 ADGRE5 ECPAS ACSBG1 ACRV1 ANGPTL2 PREPL TEAD3 GRM4 PSMG1 HHLA1 CD4 EPB41L1 LILRB3 IL1B DSN1 GJB3 HTR2C UCP3 HUNK
TRIB1 HTR3A TRIM3 EAF2 ACOX1 AMH NRXN3 MAPKAPK5 NRAS ATXN1 HUS1 EVPL DYRK1B CNOT6 ABCC6
